Human CD4+Tlyphocytes 61 years vs 81 years GSE62373 aging:170
Homo sapiens, Enrichr library Aging Perturbations from GEO

Study: GSE62373
Set type: genes differentially expressed between older and younger samples
Resource: http://www.ncbi.nlm.nih.gov/geo/

Up-regulated or higher (218):
S100A11, PECAM1, HLA-DRB1, EMP1, HMOX1, LASP1, NFKBIA, NRK, ATP6V1F, MCEMP1, RPS20, TSHZ2, SQSTM1, SARAF, RPS11, RNA28S5, ATP5F1EP2, FTH1, RGCC, SSU72, RPL17, ANXA1, OR6C2, ANXA2, RPS9,
SEPTIN9, COX4I1, SPIRE1, RPL12, NDUFA1, SERPINE2, COX7A2, SLC43A2, RALA, CC2D2B, S100A6, MYL12B, PGAP6, LTA4H, RPL24, EIF1AY, CMTM8, RPL36AL, AARS1, RPL18, MT1X, TPRG1L, TLN1, KHSRP, IL36R,
CTSL, NMB, TMBIM4, CTSB, RPL13AP20, CXCL8, CETN2, PRKAR1A, USP53, MYB, ZNF467, RPL35A, CDC37, AMY1C, HEXB, MT1A, RPL30, GSTM2, EGR1, LAMC3, MARCO, CALM1, YWHAH, RPL35, CAPZA2,
RPS13, RACK1, BRI3, VPS51, RPL21, TPT1, HPS6, CAP1, STAC3, ATP5MK, RPL13AP3, RPS3, RPL18A, MAPKAPK3, COX7C, RPS26, NUCB1, ATIC, RPL39, RPS15A, RPS29, CBR3, PHLDB1, ACTG1, NCOA4,
NINJ2, DOCK10, RPS14, EGR2, RPL38, CYSLTR1, VASH1, S100A10, GSTM1, H3-3A, RPS26P11, KBTBD11, RPL27A, PCBP2, DNAJC8, LYSMD2, MT2A, PABPC4, RPS3A, RPL11, UBA52, RPS19, HAVCR2, ARHGDIB, CD52,
SNHG5, TMSB4X, CD44, RPS6, PLEK2, EEF2, ACTR2, RPS2, PSAP, RPL4, ARAP3, YWHAB, TUBA1B, EIF3E, CD2, TMSB10, MYL6, OLR1, TAGLN2, LAIR1, CKLF, RPL19, SRSF5, EZR, CD151,
ACTB, RPS16, SRP14, ASGR1, ANXA5, RPS27, FCN1, RNASE6, ACTN1, VIM, MAT2A, BTG1, CD14, RPS12, CLEC5A, FTL, NOG, GSTO1, SRGN, H2BW1, EHD1, FAU, VOPP1, DAZAP2, RPS4Y1,
ACER3, RPS25, NHSL3, ANP32B, RN7SL1, NCAN, NPC2, RIPOR1, MNDA, RPLP2, EEF1A1, RPS4X, JAML, SLC35A1, NOP53, NEDD8, CSF1R, CRIP1, SRSF6, YWHAZ, EMP3, RPL3, MT1F, SMC1A, RPS18,
DAD1, CCDC92, KRTCAP2, MSN, VPS37C, TOMM7, CEBPB, B2M, RPS27A, ITGAV, CLIC1, ZNF439, RPS10, RSPRY1, CENPB, CERS5, SRF, RPL31

Down-regulated or lower (382):
ABCB1, ACOD1, ACSL1, ACTA2, ACTN4, ADA, ADGRG1, ADGRG5, ADORA2A, ADRB2, AHSA2P, AKR1C3, ALKBH3, AMMECR1L, ANKRD37, ANP32A, AP3M2, APOBEC3A, APPL1, ARHGAP9, ARL5B, ATG14, ATG2A, AUP1, AUTS2,
BBLN, BCAS2, BCL3, BCL6, BLVRA, C11orf68, C18ORF21, C3AR1, CADM1, CALHM1, CASP5, CBX4, CCDC86, CCL20, CCL23, CCL5, CCNH, CCZ1B, CD69, CD80, CD8A, CDC34, CDC42SE1, CEBPD, CFDP1,
CIRSR, CITED2, CLECL1, CLIC3, CLIP3, COQ8A, CRAMP1, CRTC2, CRY2, CSNK1G2, CST7, CTSW, CX3CR1, CXCL1, CXCR3, CXCR6, CYP27A1, DCXR, DDIT4, DHX38, DHX58, DMAC2, DNAJA4, DNAJB1, DPF2,
DRAM1, DRAP1, DUS3L, DUSP2, DUSP5, DUSP8, DYRK2, EBI3, EIF2AK2, EPSTI1, ERAL1, ESCO1, FAHD2B, FGFBP2, FGFR1OP2, FHIP2B, FKBP11, FLT3LG, GADD45B, GALNT4, GATAD2B, GDPD5, GFUS, GIMAP1, GIMAP2,
GJB2, GNLY, GOLGB1, GPA33, GPKOW, GPR65, GRINA, GTSF1, GZMA, GZMB, GZMH, H1-0, H1-10, HAPLN3, HELZ2, HERC5, HERC6, HES4, HIVEP2, HLA-C, HLA-DPB1, HLA-DRB5, HNRNPL, HNRNPLL, HSF2,
HSH2D, HSP90AB1, HSPA1A, HSPA1B, HSPA6, HSPB1, HSPH1, ICOS, ID2, IDI1, IDO1, IDUA, IER3, IFI35, IFI44, IFI44L, IFIT1, IFIT2, IFIT3, IFITM1, IFITM3, IL13RA1, IL18R1, IL18RAP, IL2RG,
IL32, IL6, IMMT, INTS8, IPCEF1, IPO8, IRF8, ISG15, ISG20L2, ITGAE, JPT1, JUNB, KCNJ2, KDM3A, KHDC4, KLRG1, KXD1, LAG3, LAMP3, LMOD3, LPAR2, LPP, LRATD2, LRP10, LRRC14,
LRRN3, LSM6, LY6E, LYAR, MAD2L2, MAK16, MAP3K8, MBP, MCTS1, MDC1, MED9, MFAP1, MFF, MIDN, MIF4GD, MIGA2, MIX23, MKNK2, MLKL, MNAT1, MPC2, MPLKIP, MRPL1, MRPL13, MRPL38,
MRPS15, MX1, MX2, MYC, NAA60, NBL1, NDRG3, NFS1, NIPA1, NKG7, NKRF, NME3, NOP58, NPAT, NPC1, NR2C2, NR4A2, NSG2, NSMCE3, NTN4, NTPCR, NUCB2, NUDCD2, OAS3, OASL,
OFD1, PA2G4, PACS1, PAN2, PARP9, PASK, PAXX, PDHX, PDIA4, PELO, PELP1, PERP, PGAP3, PIK3AP1, PIK3C3, PIM2, PLA2G4C, PLAC8, PLCD1, PLCG1, PLEKHG3, PNPLA2, POLR1E, PPFIBP2, PPP1R16B,
PPRC1, PREX1, PRF1, PRKD3, PROK2, PRPF38B, PRR5L, PSTPIP2, PTGDS, PTGER2, PTOV1, PTPRCAP, RAB34, RALBP1, RANBP9, RBM33, RBM42, RDH13, REL, RFX1, RGPD2, RHOB, RIN2, RNASEH2B, RNF113A,
RNF166, RNF19B, RRN3, RRP8, RSAD2, RSRC2, RSRP1, S100A9, S1PR5, SAMD3, SAP30, SARS2, SBDS, SBNO2, SEC11C, SELENOM, SFSWAP, SH2D2A, SIK1, SIRAL2, SLAMF7, SLC46A2, SLC4A1AP, SLC9A8, SLU7,
SNAP47, SNHG15, SNORA25, SNORA32, SNORA70, SNORD13, SNORD36A, SNORD48, SNW1, SOCS1, SOCS3, SPATS2L, SPI1, SPSB2, SRSF11, STAMBPL1, STIM1, STOM, SYAP1, SYTL3, TAB2, TACC3, TAF1D, TAF4B, TAPT1,
TARDBP, TARP, TBC1D2B, TCHP, TECPR1, TENT4A, THBS1, THEMIS, THRAP3, TIMM10, TM2D3, TMEM140, TMEM238, TMUB1, TNFAIP6, TNFSF10, TNFSF13B, TNIP1, TP53INP1, TRANK1, TRAPPC14, TRIM22, TRMT10C, TRMT6, TSC22D4,
TUBA4A, TUBD1, TUFT1, TWNK, TXNL1, UBALD1, UBALD2, UBE3B, UBFD1, UFSP2, UGCG, UHRF2, VAMP2, VAV1, VPS37B, XAB2, XAF1, YDJC, YEATS4, YPEL3, YTHDF1, ZBP1, ZC3H7A, ZFR, ZKSCAN2,
ZNF140, ZNF263, ZNF683, ZNF766, ZNF83, ZNF91, ZPR1
